Organism: Homo sapiens
Source: Enrichr library LINCS L1000 Chem Pert
Set type: genes differentially expressed after treatment with a drug or compound
Resource: https://clue.io/

Up-regulated or higher (32):
AKAP13 ALDH4A1 ALOX5AP ANGPT2 ARFGAP1 ART3 AURKA BTBD7 CALM1 CAPN9 CCDC40 CENPN COCH CORO1A DCP1A DDX19A DNAH3 GYS1 ID4 IDH2 IFT74 LARP1 NR0B1 NR0B2 NTRK2
OR10J1 RBM6 RETREG2 RRAGA SKP1 STX1A SYTL2

Down-regulated or lower (14):
ATP5MJ, BCR, BRF1, DSP, DYNLL1, ELK4, FERMT2, FHL2, G3BP1, HLA-DMA, LMO4, NALF2, NR4A2, WASHC3

Gene list: CPC019 A375 6H-BRD-K73945663-10.0
